Organism: Homo sapiens
Source: Harmonizome dataset LINCS L1000 CMAP Signatures of Differentially Expressed Genes for Small Molecules
Set type: small molecule perturbation
Association: gene-small molecule associations by differential expression of gene following small molecule perturbation
Measurement: gene expression by L1000 assay

Increased expression (63):
1060P11.3, ACTA1, ALDH3A1, APOBEC3A, APOBEC3B, ATF3, C5AR1, CASP7, CCN2, CDKN1A, CEBPD, CLIC4, CNPY3, CSRP2, CTSL, DDIT3, EMP1, EZR, F2RL1, FERMT2, FOSL2, GPM6B, HBEGF, HERPUD1, IFI44L,
IRF7, ISG20, KLF2, KLF4, KLF9, KRT5, KRT6A, KRT6B, MAFF, MARS1, MICALL1, MIR22HG, MX1, NIBAN1, NPC1, NTRK2, PCK2, PDLIM5, PHLDA1, PMAIP1, PPARD, RELB, RIOK3, S100A2, S100P,
SLC7A11, SMAD3, THBD, TICAM1, TNIP1, TPM1, TSC22D3, TUBB2A, TXNIP, UGDH, UPP1, VWF, XBP1

Decreased expression (21):
- ADAMTS1 (ADAM metallopeptidase with thrombospondin type 1 motif 1)
- ALDH1A2 (aldehyde dehydrogenase 1 family member A2)
- BIRC5 (baculoviral IAP repeat containing 5)
- CCNA2 (cyclin A2)
- CCNF (cyclin F)
- ETV5 (ETS variant transcription factor 5)
- GUCY1A1 (guanylate cyclase 1 soluble subunit alpha 1)
- HOXA10 (homeobox A10)
- IMP3 (IMP U3 small nucleolar ribonucleoprotein 3)
- ITGA4 (integrin subunit alpha 4)
- MEIS1 (Meis homeobox 1)
- NME1 (NME/NM23 nucleoside diphosphate kinase 1)
- RNF128 (ring finger protein 128)
- SFRP4 (secreted frizzled related protein 4)
- SORL1 (sortilin related receptor 1)
- SPON2 (spondin 2)
- ST6GAL1 (ST6 beta-galactoside alpha-2,6-sialyltransferase 1)
- TFRC (transferrin receptor)
- TIMM9 (translocase of inner mitochondrial membrane 9)
- TRIB2 (tribbles pseudokinase 2)
- WT1 (WT1 transcription factor)

Gene list: BRD-A49680073_-666_HT29_6.0_h_10.0_um
